Gene set: cycloserine-7134
Species: Homo sapiens
Database: Harmonizome dataset CMAP Signatures of Differentially Expressed Genes for Small Molecules
Set type: small molecule perturbation
Association: gene-small molecule associations by differential expression of gene following small molecule perturbation
Measurement: gene expression by microarray

Increased expression (99):
TRADD PPARD TUBB2B HAMP CDKN1A CTDSPL THBS1 GGA2 COL7A1 METTL5 SREBF2 FDX1 LIMK2 MAN2C1 ARHGDIA CPAP KMO CISH BTF3P12 ECM1 PHKA2 SCAPER ATP6V0E1 HDAC7 FCMR
ONECUT2 CDK17 GLYR1 STAG3L4 KCNJ8 GRK2 TEF DOK2 PIM2 DVL2 HNRNPL PLXNA2 SSH3 CA5B YIPF2 ZFPM2 CDKN1C THOC5 GPATCH2L ACSM3 NMB DENND2A PEX5 ATAD5 SHANK2
CIB2 NPFFR1 GNA11 TRAF4 EGF CYLC1 DNMT3A PRKCA RAB27B PCDHGB5 ANXA2P1 SPRR1A RHPN1-AS1 GPER1 KDM6A NCAPH2 AEN ATP2A2 HLA-DPA1 ARK2N GRAMD4 TRPM4 TTC38 VEZT ARHGEF26
ULK2 PCNX1 BICD1 ST6GAL1 EDRF1 MAP7 CNNM2 ORAI2 IGHG1 KIF5C MARS1 FAM193B SUGP1 SLC16A10 OAS1 WDFY3 EMSY TMC7 MVK CDC42EP2 ARHGAP35 RABEPK ASPSCR1 ARHGEF2

Decreased expression (96):
ACTR8, ADAMTSL3, ADCY7, AMPD2, AP1G2, APLP1, B4GALT2, BAK1, BIK, BIRC3, CDC42EP1, COG4, CPSF7, CXCL2, DBR1, DCLRE1B, DDIT3, DDIT4, DENND2B, DFFB, DNAJC13, EOGT, ERMAP, EVPL, FABP4,
FCHSD2, GDAP2, GRWD1, GTF2A1, H1-3, H1-4, H2AC8, H3C2, HIRA, HIVEP1, INCENP, IREB2, IRF6, KATNIP, KIAA0513, KMT5A, KRT15, KRT6A, LINS1, MB, METTL25B, MMP13, NALF1, NDUFAF7, OSBPL11,
OTUD3, PAQR4, PLD2, POLR1B, PSMD3, RAB3A, RBBP5, RECQL4, RFNG, RHBDF2, RTL8A, SERTAD3, SIX1, SLC25A28, SLC30A1, SLC31A2, SMUG1, SOX12, SREK1IP1, STAG3L1, STBD1, STEEP1, STK16, SUGCT, SYNE2,
TAF5L, TCN1, TENM4, TGS1, TMEM38B, TMOD3, TOR4A, TPST2, TUBA3C, TUBA3D, VPS33A, XPNPEP3, ZBTB3, ZC4H2, ZDHHC18, ZHX2, ZMAT5, ZNF189, ZNF696, ZNF816, ZXDC
